Organism: Homo sapiens
Source: Enrichr library RNAseq Automatic GEO Signatures Human
Set type: genes differentially expressed between conditions of a GEO RNA-seq study

Up-regulated or higher (250):
INCENP, FAM241A, TLE3, H2BC15, CFAP54, AC010970.2, GATD1, ASTN2, H2BC9, PRKCSH, LRP5, HNRNPUL1, MTA2, BAZ1B, AGO1, ZNF512B, FOXK1, FSIP2, TMEM45A, H3C10, OTUD7B, KIFC1, H2BC4, PRRC2A, H2BC5,
H2AC12, NCOR2, DUXAP9, GANAB, TNPO2, POLR2J3, SPECC1, RRBP1, TNPO3, MIPOL1, SERINC5, RP11-98J23.1, LONP2, EMSY, PDIA3, ERCC2, H1-4, H2AC17, SMOC1, KIF1A, H2AC16, NTN1, PDAP1, HIPK2, GPT,
H3C15, NBPF14, H2BC11, PLEKHG3, ADGRL1, CDYL, H2BC7, TCF20, TNRC6C, TRIM56, H2BC21, DDX6, ANKRD52, WASH5P, H2BC8, MT-ND6, GATAD2A, PIP5K1A, LAMP1, WDR82, RP11-438J1.1, RAC3, HNRNPA0, SPCS1, CREBBP,
FUS, AC009060.1, FXR2, SHISA9, NBPF10, SOD2, MED1, SMAD6, HIPK3, TSPAN9, ARHGEF25, PGPEP1, PLCG1, H1-3, DNM1P51, MAVS, ZNF646, H2BC26, NDST1, PBX2, H2BC12L, SPDYE16, H2AC8, EML2, LRRK1,
ACVR1B, NEDD4, NBPF20, ATXN1, ST3GAL2, FRK, SERPINH1, SCUBE3, LRIG1, HCFC1, CCDC71, HLA-DQA1, TRPS1, H2BC12, H2AX, JUN, CLN6, RING1, H2BC13, CHD2, DYNLL2, PLEC, SYMPK, ETV3, RPAP2,
PHYKPL, MEGF8, NBPF19, LSM14B, KMT2D, U2AF2, DYRK1A, DNMT3A, ATXN3, POGZ, ERVW-1, H2AC19, EPPK1, ZC3H7B, CDR1, SULT1B1, RP11-848G14.5, NFATC3, H1-0, MTSS2, DHX33, CD37, H4C4, CECR2, ZBTB20,
PLCG2, ACTN4, RP11-1023L17.2, ADAMTS1, ARHGAP35, ZBTB12, SRF, KDM4A, H2AC13, CFLAR, ERF, PIAS4, FOXP1, H4C14, GOLGA2P7, WDR74, CCDC9, ZFHX3, RCC1, PTK7, MTRNR2L12, NBPF9, POU4F1, ATF6B, MEIS2,
ADAMTSL4, SOCS7, TNRC6B, NOP9, ZNF428, SNRNP70, H2BC18, RBM14, EBF3, CSPG4P12, HNRNPUL2, CTC-281F24.5, H2AC20, SNX18P3, FKBP10, PTPRF, UBAP2, MAP2K7, H1-2, C19orf47, RAD54L2, LARP1, H4C8, TAF15, H2BC17,
RNFT2, H4C16, NOPCHAP1, AC073333.1, RP11-124L9.1, CBX1, BX004987.1, CENPB, CSPG4P11, ZC3H11D, HEXIM1, ZNF768, SEC14L1, AP000769.1, RP11-124L9.2, KLF9, SH3PXD2A, WLS, RGP1, SRRM2, AMOT, H4C5, CTSZ, TBC1D16, LMNB1,
CHD3, KIAA1328, PRPF19, OPA3, NIBAN2, ZSWIM9, FBXL19, SEMA4C, ZNF316, H3C1, TMEM212, IGF2, BCL2L2, ORMDL3, ZNF462, H4C11, AKT2, H2AC6, RAD23B, PEX26, H3C14, PPP1R8, GABBR1, HIRA, H3C2

Down-regulated or lower (250):
ACTB, ACTG1, ADAR, AKR1B1, ALDOA, ANXA5, APLP2, ARHGAP21, ARL6IP1, ASPM, ATF4, ATP1A1, ATP2A2, ATP5F1B, BCLAF1, BSG, CALR, CALU, CCT2, CCT3, CCT5, CCT7, CDC5L, CDK4, CEBPG,
CENPF, CFL1, CKAP5, CLTC, CNOT1, COX4I1, COX6B1, CPE, CS, CTNNA1, CTNNB1, DDX3X, DDX5, DHFR, DNAJA1, DSG2, DSP, DST, DYNLL1, EEF1A1, EIF3A, EIF3D, EIF3F, EIF3I, EIF3L,
EIF4A1, EIF4G2, EIF5A, ELAVL1, ENO1, EZR, FHL1, FN1, FSTL1, FTL, GAPDH, GARS1, GHITM, GNA13, GNAS, H2AZ1, H3-3B, HDAC2, HDLBP, HLA-A, HLA-C, HSP90AB1, HSPA5, HSPA8, HSPD1,
IARS1, ICE1, ILF2, IQGAP1, KLHL15, KPNA1, LAMC1, LAPTM4B, LUC7L3, MACF1, MAPRE1, MARCHF6, MARCKSL1, MAT2A, MCM3, MCM4, MCM6, MCM7, MDH2, MDK, MED14, MID1, MKI67, MRFAP1, MSH6,
MT-CO1, MTATP6P1, MYL6, NACA, NCAPD2, NCOA4, NEMP1, NID1, NME2, NONO, NUP153, OAZ1, ODC1, OGT, P4HB, PA2G4, PABPC1, PANK3, PCBP1, PCBP2, PCNA, PDCD6IP, PDIA6, PERP, PFN1,
PGAM1, PGK1, PHB1, PHB2, PHF10, PKM, PLOD2, PMAIP1, PPIA, PPIB, PRC1, PRDX2, PRKDC, PRP4K, PRPF8, PRRC1, PRRC2C, PSAT1, RAC1, RACK1, RAN, RANBP2, RBMX, RCN1, RHOA,
RIF1, RPL10, RPL10A, RPL11, RPL12, RPL13A, RPL14, RPL15, RPL18, RPL18A, RPL19, RPL23, RPL24, RPL27, RPL28, RPL29, RPL3, RPL31, RPL32, RPL35, RPL36A, RPL37, RPL37A, RPL4, RPL41,
RPL6, RPL7A, RPL8, RPLP0, RPLP2, RPN1, RPN2, RPS10, RPS11, RPS14, RPS15A, RPS16, RPS17, RPS18, RPS19, RPS2, RPS21, RPS23, RPS27, RPS28, RPS3, RPS4X, RPS6, RPS7, RPS8,
RPSA, RRM1, SAE1, SARS1, SCD, SF3B1, SLC25A3, SLC25A5, SLC3A2, SLFN11, SLIT2, SMARCE1, SMC1A, SNRPB, SNRPD2, SPARC, SPTAN1, SRSF11, SRSF7, SSR2, STARD7, SUPT16H, TCAF1, TMBIM6, TMED10,
TMSB10, TOPBP1, TPI1, TRIP12, TSPAN3, TUBA1B, TUBB, TUBB4B, TXNDC5, U2SURP, UBA52, UBB, UBC, VCAN, VIM, XPOT, XRCC5, XRCC6, YBX3, YWHAE, YWHAZ, ZC3H11A, ZDBF2, ZFR, ZNF146

Set: Isocirc Catalogs Full-Length Isoforms GSE141693 1
Study: GSE141693
